# Polymyositis C0085655 human GSE3112 sample 227

Organism: Homo sapiens
Source: Enrichr library Disease Perturbations from GEO
Set type: genes differentially expressed in disease samples or models against controls
Resource: http://www.ncbi.nlm.nih.gov/geo/

Up-regulated or higher (321):
HLA-E, PNRC1, EIF3D, S100A11, MT1E, TBCB, PABPC1, HLA-DRB5, CD74, BTN3A2, RPL4, PMP22, PFN2, TMSB4X, SAT1, SERPINF1, LOC652493, MYF6, SAA2, TMEM176B, PLAAT4, TTN, RPS23, ODC1, HLA-B,
CXCL10, TUBA1C, DDAH1, HLA-DPB1, CLU, SPARCL1, HCP5, PLTP, COL3A1, CRYAB, RPL3, ISG15, LGALS1, MT1H, MT1HL1, VIM, MIR1244-3, NME1-NME2, IGL, RPS15, MS4A6A, PLIN3, PSMD14, LOC100133583, ACTB,
JCHAIN, MYL6B, WARS1, PSME2, MYH3, BTG1, EIF3CL, IL32, IGFBP4, GSN, IGKV3D-15, ACTR3, SERPINA3, ARPC5, BLCAP, EEF1A1P9, RPL32, RPL31, CAP1, MLLT11, P4HB, RTRAF, CAPZA1, DCN, IGKC,
MYL6, DGKD, ARHGDIB, RPL17, HMGN1, ATP1B3, DDX5, POMP, RPS4Y1, CASQ2, NOP10, EIF4A1, BIN1, PKD1P1, PSMD6, LAMP1, MYL5, PSME1, ARID5B, MYBPH, GADD45A, CDKN1A, RPL19, NEB, RAN,
NOP53, ARL6IP5, RPS6, RNF115, HSPA5, MYOZ2, CALM2, MTCH1, EEF1A1, CLEC2B, IGK, CCL2, IFI30, RTL8C, PFN1, ACTG1, ATF3, ANXA5, CD163, SLC25A5, LOC100505584, HLA-DMA, PSMA6, SLN, HLA-DPA1,
GPX4, MT1X, CST3, GBP2, UBE2E1, HLA-F, PSMA3, RRAD, TUBA1A, LAP3, TUBB, DYNLL1, HLA-DQA1, CYB5R3, DSTN, TXNIP, FAU, NPC2, IGLC7, ZFP36, IRF9, HADHB, HSPB1, C3, ADA2,
CHRNA1, RPSA, LAPTM5, REXO2, C1QA, CHCHD2, C1QB, GSTO1, TAPBP, CALM1, PPIA, HLA-A, RPL41, APOD, CTSC, CXCL9, HACD1, COL4A1, FN1, PRKAR1A, TAF10, IGLV1-44, BLOC1S5, IGKV1OR2-108, S100A10,
PSMB8, HUWE1, UCP2, NACA, NBPF10, B2M, CYFIP1, UBD, SOD2, RHOB, PEA15, PLA2G2A, DDN, CTSB, RPL12, RPS13, CYAT1, HLA-C, HLA-G, NDUFS5, CD99, TUBB4B, HIF1A, SEPTIN9, RPL23A,
LDHB, S100A4, RPL34, RHOA, HNRNPAB, CYB5R1, MIF, DGKZ, RPLP0, NBPF15, PSAP, PSMD8, RPS19, GPX1, LCP1, AKR1C1, NNMT, IRAK1, AHNAK, LIPA, SERPING1, CAPN2, COL6A3, GPNMB, CKM,
FABP4, MT2A, PSMB6, FTL, LGALS3, PADI2, PRUNE2, PTMA, ITGB2, HSPB3, JTB, NPIPA1, MGP, THBS4, IGFBP7, ANXA2P2, NES, IFITM2, UBE2L6, RPL13A, GBP1, TRBC1, RPL36A, PRDX1, CCL18,
RPL39, RGPD8, HLA-DMB, GPX3, RPS27L, PRDX6, A2M, COL4A2, RPS7, S100A6, TUBB6, RPS18, RAB5IF, MSN, HSPB8, CACNB1, ACTC1, TUBA1B, RPL7A, COL1A2, SPARC, HLA-DRB1, GNAS, ANXA1, VAPA,
CD63, S100A1, TIMM8B, AK1, DYNC1H1, C1S, GLRX, HLA-DRA, MYO18A, SDCBP, RPS24, C1R, MYH8, CEBPD, TIMP1, ARPC2, PDK4, STAT1, SSR4, CD81, F13A1, ANXA2, SYNGR2, DYNLT1, LYZ,
ANKRD2, CAPNS1, IFITM3, MYL4, HLA-J, PSMB9, TMSB10, TGFBI, BLOC1S1, CD53, TAP1, NSA2, HMGB1, MT1F, CFL1, IFITM1, TMEM140, RPS17, GTF3A, IGHG1, IFI27

Down-regulated or lower (279):
NDUFA10 ACTN3 MDH2 RPS11 GAMT PINK1 UTP11 HADH RPL27 MYH1 COX6C NDUFA6 KLF10 MN1 AOPEP USO1 PARK7 CDKN1B ATP5PB NDUFB11 ZBTB16 TSPYL1 MYOZ3 EIF4B PDP1
USP25 BZW2 PTPN3 MYOT PPP3CB FBXO3 SLC25A4 MYOM2 CHCHD3 DLD RPL6 NDUFA8 PYGM SESN1 HBB ATP5PD FABP3 EEF2 AGL PRMT1 UBE2B MID1IP1 PGM1 NIPSNAP2 MYL1
NDUFV2 ECH1 KLHDC3 BHLHE41 UBB DEK ACTN2 CACNG1 HOXA10 NR3C1 GOT1 CKMT2 FHL1 RAD23A PGAM2 TNNI1 ART3 NNT RPL22 MYBPC2 SUCLG1 TPM2 MKNK2 NPY6RP PPP2R3A
COX8A ENO3 NREP HIGD2A MYOM1 FYCO1 UQCR11 GAPDH IGFBP5 MMADHC RPS15A ATP5MG UQCRC2 EIF1B IDH3B ATF4 ALDOA COX5B ATP2A1 MYOZ1 RPL8 SH3BGR MBNL1 HSPB6 FLNC
MYL3 SUCLA2 KLHL41 UBAC1 FEZ2 UQCRH YBX1 RPS25 ATP5MJ NDUFS7 COX7C PHYH CCNI TNNI2 DBNDD2 NDUFS3 RPS20 SYNE2 NDRG2 SVIL ACAT1 CASQ1 UBE2D1 SATB1 NAA50
PLN NDUFS4 CAPN3 PTGES3 SERBP1 RAB21 MRPL33 UBE2E3 MFN2 ACO2 G0S2 IDH2 GYS1 PCBP1 MTUS1 MYH7 MB CA3 SYPL1 HBA1 SMPX LDHA POLR2I HERC1 KPNA4
SEMA3C ATP5F1B MYH2 SNX3 EIF3L PTP4A1 PABPC4 LAPTM4B UQCRB UQCR10 NDUFB3 PPP1CC LMCD1 TNNT3 RPL3L GMPR PKM TRDN CSRP3 CAMK2G CCNG1 OXA1L TMEM38B TFRC COXFA4
RYR1 SYNM EEF1G HSPA2 NDUFA1 SLC25A12 TSC22D1 SLC19A2 VDAC3 TPI1 COX6A2 CS HSPA8 TOB1 TOMM7 UGP2 LDB3 EIF4A2 EIF1 AMPD1 CEBPB SDHAP1 COX7A1 EEF1A2 MDH1
PDHX TCAP PAIP2B ATP5MC3 EEF1B2 HNRNPA2B1 ACADM ANK1 NDUFB4 EIF3F RTN4 TAF7 PPP1R1A TUBA4A LMOD1 MYH6 FHL3 RTN2 KPNA3 PRKCQ SLC25A3 XIST PHB2 MYL12A MGST3
CACNA1S HSPA1A TRIB1 DCAF6 FDFT1 LRRC2 CUTC TPM1 PHTF2 FKBP3 PDLIM3 RPL21 NRAP MLF1 ITGB6 VDAC2 FTH1P5 PTPRO NDUFC1 DOK5 FXYD1 ZFAND5 CYC1 FBP2 ATP5PO
COX5A SORBS1 GOT2 PPP1R3A NDUFAB1 COX6B1 GPD1L HSPB7 ATP5PF COQ8A UBE2G1 PKIA CLIC5 KTN1 H1-0 EIF3J APOBEC2 ATP1A2 COX7B RHOBTB1 NIPSNAP3B RHOQ UQCRC1 CYCS VDAC1
MYL11 ST13 DUSP3 PPP1R3C

Study: GSE3112
